Organism: Homo sapiens
Source: CM4AI KOLF21J CRISPRi Gene Perturbation Atlas, Harmonizome

Up-regulated genes (245):
VSX2 FCN3 RBP4 OXT AJM1 PIK3C2G STRC ANKRD18A TMEM238L SHE ZNF132 MID2 TSPAN32 CXCL13 GJD2 TUBB3 UBXN11 LTBP2 ACY3 NPAS4 ITGBL1 TERF1 CCDC195 C1orf50 CROCC
ATPAF2 MIA3 ARL14EPL CDH22 PPBP H2AC25 BIN2 C6orf118 BBS12 CYP26A1 FSHR TRAF3IP3 HAL RASA4 BHLHA15 MTNR1B PDE6C DYNAP CYP3A7 SLC17A8 PROK1 RABL3 TSPAN8 BAHD1 PAX9
GK3 RS1 HCLS1 LIN28A GPR4 ZAR1L DCST1 OR5A1 IL4I1 EMP1 FZD7 SBSN FAM90A1 CXCL1 BAX DNPH1 SLC4A10 AKR1C1 LOC124902436 SPNS3 DARS2 SDR9C7 SLC15A5 TBC1D22B BTC
DHX8 NLRP1 TEKT2 MCEE GCKR FGFR4 COX7B2 RPA4 RFX8 ASB14 SPMIP9 TRADD MAGEB17 TCAP OSTM1 OIT3 MRPL42 SPINK2 UGT1A8 B3GNT8 EXOC3L2 PSMA8 NIPAL4 POF1B SLC10A6
DIPK2B RAET1E ARHGEF40 CCDC27 HUS1B BCL2 C11orf87 KCNV1 LAMP3 CYP3A4 VTCN1 DPRX HLA-DMB TMPRSS7 KCNE4 OR52E4 UBE2L5 LHX1 RDH8 SLC25A41 CCDC116 MITF SKIL ABCB1 CHL1
NPAT ADH1A SAMD13 CCNO ISL1 GFY CD4 EOLA2 H3C12 CFAP276 VAX2 AADACL3 TRIM73 ARL10 TBXT NUP85 PRH1-TAS2R14 SNX18 EXOC3L1 ASTL SLC36A2 PEPD ZBTB17 NLGN1 SV2B
KLHL1 CD79A LMOD2 MED13L WDR25 ARMC6 LRRC63 C1orf141 FBN3 ARHGAP20 P2RY2 AMT MRO C10orf67 IMPG2 CHRD AKR1B15 CATSPER3 UBXN7 RBM34 LPCAT3 KLHL10 OR2F1 PRSS36 C11orf86
GSTT4 FGF9 TCF12 SMPX NLRC3 NPFFR1 HLA-DQA1 ZMYND15 PRSS35 SUSD2 HEPACAM EDIL3 VIL1 SLC22A11 ANGPTL3 PRTN3 AMN C1orf185 AHNAK2 H4C5 LHX8 USP47 DBI PARP10 TUBA3E
LGSN TOMM20 TMEM161A GDA KCND3 TAS2R31 LGALS2 ADAMTSL5 GBP6 PGM3 KDM2B OR5P3 RD3 PTGS1 ZNF624 HSF4 SFTPD SCG2 RNF213 EQTN BRI3 PCDHGA2 DNASE1L2 IL16 RSPO3
NAPSA MIXL1 TCERG1L ARL5C WDR89 LRRC71 TMEM132E DAW1 TAF8 LTB RHOXF2 RAD21L1 COMMD9 XKR3 TF NUTM2A AKIRIN2 SBK3 TSNAXIP1 ACP4

Silenced gene: VPS33B
